# FU-JMBII127B

Organism: Homo sapiens
Source: Enrichr library LINCS L1000 Chem Pert Consensus Sigs
Set type: genes differentially expressed after treatment with a drug or compound
Resource: https://maayanlab.cloud/sigcom-lincs/#/Download

Up-regulated or higher (247):
ACAN, ADGRG2, AGT, AIM2, AK1, AKR1B10, AKR1C1, AKR1C2, AKR1C3, ALDH3A1, AQP3, ARG2, ARHGEF2, ASXL2, ATF3, ATP1A2, ATP2A3, ATP9A, BAG3, BARD1, BGN, BIN1, C1GALT1, C1QA, C1QB,
C1R, C1S, CACNA2D2, CADM1, CALML3, CANT1, CAVIN3, CBR3, CD163, CD3D, CD93, CEBPB, CFB, CFD, CFI, CHI3L1, CHI3L2, CHST2, CIAPIN1, CKS2, CLEC2B, CLU, CNOT4, COL14A1, COL6A2,
COL6A3, CORO1A, CRCT1, CRISPLD2, CX3CR1, CXCL1, CXCL12, CXCL13, CXCL14, CYBA, CYP1B1, DDIT3, DERL2, DNAJB1, DNAJB9, EEIG1, EIF1AY, EIF2AK3, ELN, EML1, ENPP1, EPHA2, EPHX1, ERG, FABP5,
FBLN2, FCGBP, FGFR1, FNDC3B, FOS, FOSL1, FOXD1, FRZB, FUT8, FZD10, G0S2, GABARAPL1, GALNT1, GAREM1, GCLM, GEM, GNG11, GPX2, GRK5, GTF2E2, HAS2, HK2, HMBOX1, HMGCS1, HMGN3,
HMOX1, HSPA1A, HSPA6, HSPH1, ICAM2, ID1, IFRD2, IGFBP6, IGHMBP2, IL13RA2, IMPA2, ISG20, ITM2A, JMJD1C, JUN, JUND, KAT6B, KDM7A, KEAP1, KIF14, KLF2, KLHL21, KRAS, KRT14, KRT15,
KRT16, KRT6B, KYNU, LCN2, LTBP3, LYZ, MAFB, MALL, MAP4K4, MAST4, MDFIC, MDK, ME1, MEF2A, MFAP2, MMP3, MSANTD2, MSN, MT1F, MTUS1, MUC5AC, NDRG1, NEU1, NFATC1, NKX3-1,
NPC1, NQO1, NR4A1, NRCAM, ODC1, OLFML2B, PCDH9, PCOLCE, PCOLCE2, PDGFA, PDLIM4, PGGHG, PI3, PKIA, PKP1, PLA2G2A, PLBD1, PLPP3, PLTP, PLVAP, POU2AF1, PROM1, PTHLH, PTPRCAP, PTPRN2,
PUF60, RBP4, RET, RETREG1, RGS3, RHCG, RRAGD, RRAS2, RYR1, S100P, SATB2, SCAND1, SDC1, SERPINB1, SERPINB3, SERPINB4, SERPING1, SERPINH1, SFN, SIRT3, SLC1A4, SLC47A1, SLC7A1, SLC7A11, SLPI,
SMAGP, SMOX, SNX7, SOD3, SORBS2, SOWAHC, SOX9, SPHK1, SPP1, SPRR1A, SPRR1B, SPRR2B, SPRR3, SQSTM1, STC2, STEAP3, STK39, SYNM, TACC2, TAX1BP3, TBL1X, TECR, TFPI, THBD, TM4SF1,
TMEM176B, TMEM185B, TNFRSF1A, TOR1AIP1, TPD52L2, TPPP3, TRIM29, TRPS1, TTC28, TXNRD1, TYMP, UBE3B, UCHL1, UFM1, UGDH, UPP1, VPS4B, VWF, WTAP, XBP1, ZFP36, ZNF423

Down-regulated or lower (246):
TLR4, ENC1, L1CAM, ZBTB18, KRT7, SOX4, NR2F1, TKTL1, DEGS1, SERPINE2, ID2, RFTN1, SERPINF1, MPO, ASCL1, COL11A1, PRR15L, RAP2C, RAB5C, HMGCS2, EIF2S3, FUBP1, SFRP1, CCNG1, SLC26A3,
DHRS11, MEIS1, ITPR1, FNBP1, CDK2, SLC39A6, PRSS12, MITF, PAICS, CPA4, RPA1, CALD1, CLDN8, GRB7, SPINK1, SRSF1, SCGB1D2, RNASE2, RAPGEF4, MYRF, ANXA3, CST6, STON1, DEPTOR, HOXB7,
TFRC, TMEM230, WT1, F2R, MMP19, COL4A5, SPON1, RBBP7, PAWR, KRT18, TLN1, SEMA3A, PEG10, F3, HOXB6, CYP4B1, IFIT1, NUSAP1, EGLN3, POLE3, CYB5A, TAGLN2, PDCD4, MOAP1, NFE2L3,
FASTKD5, IRS2, GATM, PEA15, GNA14, IGF2BP3, PBX3, ITGA3, AR, NRXN3, IRF8, ACYP1, TSPAN12, PID1, ENPP2, WASF1, TNS3, MBOAT7, GINS1, C7, SGK1, BASP1, FBP1, METAP2, ARHGAP29,
STAR, FAM3C, DPYSL3, GPM6A, FKBP1A, CD83, TCL1A, TRIM14, ELANE, KRT8, LCP1, ESRP1, CXCL10, HOXB5, SSR3, MYBL1, GBP1, KIAA0753, CLDN1, ADD3, MUC16, CDK14, UPK1B, TNFSF10, CTSH,
TMC5, HSD17B4, FILIP1L, KRT20, TXNIP, PPFIBP2, CA9, AKR1A1, NUP85, THBS1, RGS2, BIRC3, KMO, MKNK1, YME1L1, RGCC, GC, LY75, CAV2, IGFBP2, SCGB2A2, TPM2, MAP3K7CL, AICDA, ALDH5A1,
NCF2, UBE2N, CNOT8, EIF3M, KRT19, PLP1, OVGP1, LYST, CDC42, PLAT, POSTN, CPM, BCHE, KCTD12, MS4A1, ISG15, ARL6IP5, PLEKHF2, SH3BGRL, ANXA4, RASSF2, ORC1, PSG5, EXPH5, DMD,
FGFR2, GJA1, CRYBG1, CITED2, TCFL5, PDZK1, GREM1, SLC2A5, CCR7, EHD3, HPGD, HOXB2, CLC, SALL2, SEMA5A, COL10A1, BAD, SLC3A1, AMIGO2, TCF21, HOPX, APOD, CELSR1, SLC1A1, RGS13,
TCEAL9, THY1, NVL, MARCKS, AQP9, LGALS1, CXADR, NTAN1, PBX1, GNS, TPD52, GPRC5B, SPARC, MAOA, ANOS1, BEX1, PLA2G7, SMS, COL21A1, NPM1, PRPF4, RNASE3, STK10, STXBP6, EREG,
TTC3, GRAMD2B, SNCAIP, CAV1, CILP, EIF4B, PPOX, UBE2G2, ARID5B, CKB, RAB11FIP1, TRIM22, CS, PLEK, BTBD3, GPATCH8, CCNA2, RSL24D1, PIK3CA, ACSF2, DMXL2
